Organism: Homo sapiens
Source: Enrichr library LINCS L1000 Chem Pert
Set type: genes differentially expressed after treatment with a drug or compound
Resource: https://clue.io/

Up-regulated or higher (29):
AKR1B10, AKR1C1, ALOX5, ANXA3, AZGP1, CAP1, CORO1A, CRYAB, CXCL1, E2F2, FOS, GCLC, GPX3, KIT, KLK5, MCAM, MELK, NPY, NQO1, PXMP2, RAB4A, SPON1, SYNM, TFPI2, TMEM100,
TOMM70, TPM2, TUSC3, XIST

Down-regulated or lower (40):
- ASPN (asporin)
- BACE2 (beta-secretase 2)
- C2CD5 (C2 calcium dependent domain containing 5)
- CD44 (CD44 molecule (IN blood group))
- CEACAM7 (CEA cell adhesion molecule 7)
- CHAC1 (ChaC glutathione specific gamma-glutamylcyclotransferase 1)
- CHI3L1 (chitinase 3 like 1)
- CHIT1 (chitinase 1)
- CLEC2B (C-type lectin domain family 2 member B)
- CLU (clusterin)
- CPA3 (carboxypeptidase A3)
- CTSK (cathepsin K)
- DDAH2 (DDAH family member 2, ADMA-independent)
- DNAJB6 (DnaJ heat shock protein family (Hsp40) member B6)
- DNAJC12 (DnaJ heat shock protein family (Hsp40) member C12)
- EMP1 (epithelial membrane protein 1)
- GPNMB (glycoprotein nmb)
- H2AC6 (H2A clustered histone 6)
- H2BC5 (H2B clustered histone 5)
- HK2 (hexokinase 2)
- HOXC6 (homeobox C6)
- JAG1 (jagged canonical Notch ligand 1)
- KLF4 (KLF transcription factor 4)
- LMO2 (LIM domain only 2)
- LTA4H (leukotriene A4 hydrolase)
- LY96 (lymphocyte antigen 96)
- MAPKAPK5 (MAPK activated protein kinase 5)
- MMP12 (matrix metallopeptidase 12)
- PACSIN3 (protein kinase C and casein kinase substrate in neurons 3)
- PLA2G7 (phospholipase A2 group VII)
- PLPP3 (phospholipid phosphatase 3)
- POSTN (periostin)
- PPIC (peptidylprolyl isomerase C)
- PTGES (prostaglandin E synthase)
- RPS4Y1 (ribosomal protein S4 Y-linked 1)
- RRP12 (ribosomal RNA processing 12 homolog)
- STC1 (stanniocalcin 1)
- TFAP2A (transcription factor AP-2 alpha)
- YTHDF1 (YTH N6-methyladenosine RNA binding protein F1)
- ZIC1 (Zic family zinc finger 1)

Set: LJP007 HA1E 24H-WZ-4002-0.37
